Genes Down-Regulated In Genes Changed In HDACi 4B Treated Vs Untreated Friedreich Ataxia Patient Blood Cells GSE30933
Mus musculus, Enrichr library HDSigDB Mouse 2021

Study: GSE30933
Set type: gene signatures collected for Huntington's disease research
Resource: https://www.hdinhd.org/

Genes (501):
Tuba1a, Dnajc25, Slc25a24, Hnrnpa3, Srprb, Chchd3, Krt75, Lactb, Bag4, Fkbp1a, Pak1ip1, Deptor, Abi1, Heatr3, Rp2, Crybb1, Tnpo1, Apool, Gas2l3, Myo10, Egr1, Pdia4, Dazap2, Nupr1, Zmpste24,
Utp18, Slc35f6, Ctsk, Idh2, Mthfd1, Btbd1, Rrp15, Spib, Tomm20, Cep135, Qdpr, Nrp1, Atp6v1f, Mrpl9, Vasp, Tspan4, Cfp, Rad51ap1, Rit1, Etfa, Pabpc4, Pfdn6, Slc25a46, Dnm1l, Urb2,
Zcwpw1, Alyreffm7, Tpcn2, Fos, Etnk1, Cgas, Rnf135, Dock7, Pbp2, Fuom, Yif1b, Cyp20a1, Cct3, Sgpl1, Exosc6, Pbdc1, Mgat4a, Oas2, Mrpl12, Gtf3c6, Golim4, Lin9, Lsm12, Polr2m, Psmg1,
Mrpl18, Cmtr2, Dph2, Rcn1, Adora3, Ndufab1, Fermt3, Blzf1, Cntnap2, Pmf1, Mpdu1, Btk, Siglecl2, Larp7-ps, Ptrhd1, Vbp1, Nr1h3, Lactb2, Vps29, Parpbp, Prickle1, Thoc6, Epas1, Ddt, Spag7,
Hsph1, Ddx10, Taok1, Opa3, Baalc, Atf5, Galnt13, Anapc13, Gtf2h3, Abce1, Pccb, Guf1, Marco, Grwd1, Cdv3, Dhrsx, Gpr84, Dmac2l, Alg13, Polr2d, Naaa, Rhoq, Kcnj5, Pax8, Sh3glb1,
Lancl2, Adap1, Lep, Cenpp, Tmem268, Rbmxl1, Rrp12, Dok2, Uhmk1, Lclat1, Lgals9, Rtl6, Tnfrsf21, Cenpe, Ednrb, Tspan3, Cnih1, Bmp2k, Adi1, Mapk6, Mydgf, Pus7, Rnh1, Slc30a1, Pes1,
Fech, Slc6a6, Psmd14, Lxn, Tuba1b, Mrto4, Dnajc3, Itpa, Susd1, Mettl1, Galk2, Osbpl10, Esf1, Tmem192, Bmyc, Gtf2f1, Sgk3, Myo5a, Uchl3, Rarres1, Acox1, Gcdh, Rsbn1l, Ufc1, Psma4,
Gnb4, Ufm1, Banf1, Glul, Osgin1, Mrpl32, Mfsd12, Aldh6a1, Tigar, Mrpl50, Pnpt1, Eif2b3, Afg1l, Syncrip, Rbm3, Pigw, Cyb5d1, Tm4sf19, Pole3, Atl3, Arl2bp, Tnfrsf17, Casd1, Tmem126a, Bpnt2,
Rad21, Ppp2r3c, Nip7, Slc2a8, Mrc1, Slbp, Ahrr, Denr, Drap1, Bccip, Ndc1, Card6, Ncoa4, Crlf3, Tsen2, Ap1b1, Me2, Insig1, Zmynd11, Knop1, Pkd2l1, Mrps35, Fam91a1, Arpin, Odc1,
Gbe1, Esr1, Slc35b1, Tmem158, Otud4, Ipo4, Armc10, Pdpk1, Amd1, Rab2a, Alg14, Baiap2, Hyou1, Tm2d1, Slc1a5, Atp2a2, Strap, Ppig, Prxl2a, Ndufb5, Atp6v0a2, Gpn1, Mrps7, Nras, Iqck,
Ebna1bp2, Mtif2, Plek, Prpf38a, Sub1, Calml4, Slc35d2, Rab10, Pdia6, Samhd1, Fez2, Arsb, Dolk, Cers2, Adck1, Rab5c, Timm21, Spast, Riox1, Mrps28, Uqcrc2, Plod1, Micos13, Bckdha, Snrpf,
Snx4, Nln, Resf1, Zbtb3, Dnajb11, Swap70, Ube2n, Kif5b, Bloc1s5, Phactr1, Wdr12, Pdhx, Tcirg1, Slc38a7, Slc2a9, Gtf2f2, Gar1, Psmb5, Ift74, Snx5, Pold3, Nfxl1, C1qbp, Sipa1l2, Nans,
Mx2, Ppm1d, Itfg2, Mphosph6, Kat6b, Spcs2, Spcs3, Cnpy3, Bnc2, Osbpl11, Fbn2, Naga, Supv3l1, Lsp1, Ddx47, Smarcb1, Ppcs, Slc29a3, Rps21, Hamp2, Epc1, Frmd4a, Son, Zdhhc24, Elovl1,
Sf3b1, Hspa9, Dis3l, Ttc27, Armc6, Sh3gl1, B9d2, Txndc17, Mars2, Arl15, Gpr34, Kcnk13, Cwc27, Prxl2c, Gpatch4, Rps6ka4, Hebp1, Hcfc1, Plod3, Coq2, Taf5l, Mrpl15, Dpp3, Plxnc1, Ywhab,
Slc18b1, Ppid, Ndufs1, Napa, Cpne8, Spryd4, Txndc15, Pir, Map3k20, Rpp40, Zpr1, Dars2, Polr1c, Mmadhc, Slc25a40, Dnaaf5, Itga4, Myo7a, Pemt, Enoph1, Nsdhl, Rpe, Commd10, Vcp, Pgls,
Pdia5, Ppp2cb, Colec12, Slc48a1, Fbxo28, Coq10b, Tuba1c, Canx, Lacc1, Gatb, Vps35, Blnk, Endog, Rbm28, Cfap36, Ccdc34, Rab3il1, Gemin6, Dera, Igfbp4, Mex3c, Dnajb12, Pde12, Fah, Gfm1,
Cct6a, Rtca, Gtf2ird2, Gna12, Ffar2, Tor4a, Slc35a2, Ell2, Hsp90aa1, Alkbh8, Aldh5a1, Med27, Spats2l, Dtx3l, Sptlc1, Plk4, Gosr2, Cobll1, Cetn2, Mrpl1, Ssb, Rbmx, Il6st, Zfyve21, Cxcl12,
Dck, Lrfn4, Ybx1, Tmx1, Aen, L3hypdh, Sfxn4, Man2b2, Tnfsf13, Nog, Bloc1s6, Tm6sf1, Nrp2, Tor3a, Ccnyl1, Crtap, Aco2, Kdelr2, Ccdc32, Topbp1, Vdac2, Rpf2, Ipo7, Dip2b, Sucla2,
Dhrs4, Coa4, Rasgrp3, Lypla1, Plpp3, Mrpl54, Scarb1, Mapk1, Srpk2, Uggt1, Scimp, Jkamp, Galnt1, Snrpc, Nop16, Fuca2, Gdi2, Slk, Sidt2, Mipep, Coprs, Iqcg, Enc1, Poglut3, Prcc,
Rtn4r, Wac, Hint3, Nipsnap3b, Cd302, Mat2b, Cd84, Ndufa9, Alg8, Fbxo6, Fmnl2, Nipsnap2, Exosc3, Rmdn1, Atp6v1h, Trpv2, Sltm, Arhgap25, Steap3, Blvrb, Parvb, Thrap3, Dcun1d1, Acat1, Setdb2,
Mbtps2
